NR0B2 knockdown 96h MCF7
Homo sapiens, Enrichr library L1000 Kinase and GPCR Perturbations

Set type: genes differentially expressed after knockdown, knockout, mutation or overexpression of the named gene
Resource: https://clue.io/

Up-regulated or higher (300):
LAPTM4A, KLHL29, ARHGEF1, FCAR, RANBP10, CYTH2, PORCN, RPL29, NOSIP, ABCC8, CDC14A, ANXA2P3, TTC22, HR44, LOC100288594, GSTM4, TAS2R14, CCL16, ALS2CL, EZR, HES2, PSG2, RSRC2, HSPA5, FSCN3,
APTX, MBTPS2, MAB21L1, SERPINB13, EFCAB6, TRMO, PRODH2, PRPH2, KLHL35, NONO, TCTN1, CUTC, ZNF750, GFOD3P, PDAP1, BTNL8, GPR45, RNASEL, RAD52, NCAN, CFLAR, RIT2, STRA6, ZNF221, DNM1,
PARD6A, PIP4K2B, PLEKHG6, SMIM2, FCGR1A, LILRB3, LRRC40, NOX3, TESK2, FAIM, PMFBP1, AGRP, HTN1, DIMT1, GPATCH3, CRYBB3, FIS1, TPT1, CDKL3, OR2F2, CETN3, ZNF444, HERC6, WDR33, APOBEC3C,
SPAM1, COX15, KRT9, SMURF1, CNN1, KIF13A, SSX3, PHLDB1, TAT, DNAAF1, LOC100272228, ERAP2, GPR171, SCUBE3, GABARAPL3, HEXA-AS1, DHX29, ANAPC2, IL7, SMO, CRHR1, KCNG2, DDO, SPR, ATRN,
KRT4, GATA2, ZCWPW1, CD69, CYSLTR2, IFNA16, PDCD6, RRBP1, STOML1, CADM4, ESRRA, RPGR, KPTN, CFAP74, DOHH, CCDC177, LGI2, CLN5, YY2, MGAT3, FAM106A, TMPRSS15, HAX1, RGSL1, ZNF318,
EPN3, OR2C1, GRP, TFB1M, FLJ11292, CYRIB, CCL8, VTI1B, PDHX, RPL35, TMEM14B, RPS29, ZMAT5, NDRG2, PLCB2, KIAA0509, TRGV5, NOL9, TEP1, SIX1, VPS45, ADRB3, SOCS6, DNAL4, AOC1,
COL19A1, FAM204A, CDIP1, TCOF1, CTAGE1, CYLC2, RNASEH2B, TRMT9B, PCDHA2, PRMT5, WSCD2, OR7C2, C8B, SARDH, RPL17, PARG, AMZ2, SLAMF8, ZNF518A, CAPN9, FAM50B, SKI, MAGEA8, MYLK, FAM120C,
LCT, GPER1, IFT54, CCR3, SACK1E, MYO7A, FLCN, NDST3, BAALC, RAB4B, C2CD5, PCDHA9, BHLHE41, TRMT2B, C8A, CARD8, RNF141, SKAP2, TRAV8-3, LOC729164, DHX16, MAP1A, GBF1, MAGEB4, PPID,
PCNX2, VAPB, AP5S1, PGAP4, GGA3, C5AR2, GCHFR, KCNK15, SUV39H1, RDH8, RPL3, LIMS2, PIGR, PTPN22, PARP3, LILRA1, DKFZP434C153, ARL4D, BEGAIN, PRPF31, CUEDC2, FASN, SCGN, KCTD9, BEST1,
POLR2A, ANO3, SPATA6L, KMT2D, PI4KA, KRTAP2-4, TSPAN9, XPC, HAPLN1, NOC2L, RALYL, BBS1, CMTR1, SRSF5, MRPL49, DDX24, RPS4X, GPR22, OAS3, CT62, TAS2R3, PPP2R3C, FOXN2, RIOK3, TP53TG5,
CCDC7, KHDC4, GH2, ZFHX2, PIK3R4, MED27, CHMP5, AKAP10, KRT12, ENTPD7, IL18RAP, IL18, MTRF1L, YWHAZ, PABPC1, RYR2, PRPS1L1, PDCL, ILF3, CWC25, SNAI1, COPE, RIN3, EIF2AK2, PSME3IP1,
TEFM, SPATA2, FMO6P, FAS, ADCYAP1R1, CYSLTR1, LDLRAD4, CHP2, NPY2R, MDFI, SAA3P, SLC25A11, RING1, SLC12A3, SAYSD1, PCSK2, HEPH, SPINT3, MS4A5, DESI1, TBC1D2B, GALNS, FAH, HYDIN, CHERP

Down-regulated or lower (300):
AASS ABCC1 ABCD1 ABHD8 ABI2 ACTN1 ACTN3 ADAM3A ADAMTSL2 AGAP2 AGO2 AGPAT5 ALG5 AMHR2 ANKS1B APC APEH ARHGAP10 ARIH2 ASF1B ATG2B ATG4B ATMIN ATP11A ATP2B3
ATP5F1C ATP5ME ATP5PF AVP AXIN1 BACE1 BUB1 C11orf68 CACNA1G CAPN7 CCDC134 CCDC51 CCDC85B CCDC87 CCN1 CCT8L2 CDC16 CDCA8 CDH18 CDKL5 CDX4 CEMP1 CEP97 CHRNA4 CHSY1
CLCN1 CLCN7 CLDN9 CLSTN1 CNMD COA7 COMMD9 CREB3 CROCCP3 CT55 CTRB2 CYB561D2 CYP2A13 DCAF7 DEGS1 DENND4B DLEU1 DOCK10 DOCK9 DPF1 DUSP13B E2F1 EEF1AKMT2 EEF1E1 EIF4E
ELK3 ELP6 ENOPH1 ERCC6L ERP44 FAM114A2 FAM174C FAM215A FANCA FASTKD4 FBXW2 FEN1 FGF21 FGF6 FLT3 FOXN3 FYN GAN GCA GLI3 GLRX5 GP2 GPC1 GPR143 GRM2
GSTT4 GTF2E1 GTSE1 H1-1 H2AZ2 H4C7 HACD1 HMGCS1 HOMER2 HS6ST1 HSPA4 ICAM1 IFNA8 IL17RC INPP5B IPO9 IRF5 ITCH ITM2C KANK1 KATNB1 KCNQ4 KDELR3 KDM4A KIF21B
KIF22 KIF23 KIF5C KLF12 KLHL21 KLHL22 KMT2A KRT3 KRT8P12 LAMTOR3 LARP4 LCP1 LEMD3 LIMK1 LLPH LOC100129250 LOC100499177 LOC100505870 LRP8 LRRC14 LSAMP LUZP1 MAMLD1 MAP3K10 MAPK1IP1L
MARS1 MAT2A MBL1P MBL2 MBOAT7 MCM4 MED16 METTL9 MFNG MLN MMP1 MRPL41 MRPS16 MRPS22 MSH6 MTCL2 MUC3A MUC3B MVK MYH13 MYL12A N4BP2L1 NAA38 NBEAL2 NEU3
NEUROG1 NFATC1 NFE2L1 NIPA2 NME7 NMRK2 NOP14 NOS3 NR2F6 NRL NSG1 NUP85 OPRD1 OTOF OXCT2 PALB2 PCSK1 PDLIM7 PHKG1 PKN1 PKN2 PLA2G3 PLAA PLK1 PLN
PNLIP POLR3E POLR3K POMC POPDC2 POU3F3 PPM1F PPP1R3D PPP6R3 PPY2P PRDM16 PROSER1 PRRG3 PSMB8 PSPN PTPN1 PUS7 PVR QKI RABEP2 RAD51D RAD54L RALB RBBP9 RDH16
RELA RFC5 RPL11 RPN1 RTN2 S1PR4 SAP30 SBNO2 SCNN1D SCT SEMA6A SH3GL2 SLC10A3 SLC1A6 SLC22A4 SLC45A2 SLC4A10 SNRNP40 SOAT1 SORBS1 SPOP SREBF2 SRRD SSR1 SSX5
SUCO SUMO3 TACR2 TDG TEDC2 THEMIS2 TIMELESS TIPARP TLE1 TLR8 TLX2 TNN TNR TOR1A TRAF6 TRAIP TRBV10-2 TRPM1 TSR3 UBE2G2 UGGT2 UMPS UNC13B UPK1A URB2
UROD USP4 USP49 USPL1 UTP25 VAX2 VHL WASF3 WDR4 WFS1 ZBTB11 ZBTB43 ZFP36L1 ZMYM4 ZNF132 ZNF205-AS1 ZNF215 ZNF3 ZNF408 ZNF440 ZNF614 ZNF764 ZNF79 ZNF84 ZNRF4
